Organism: Homo sapiens
Source: Enrichr library LINCS L1000 Chem Pert
Set type: genes differentially expressed after treatment with a drug or compound
Resource: https://clue.io/

Up-regulated or higher (52):
ACSF2, ACTG1, ADCY2, ADH5, ALDH3A2, ATP11A, C11orf71, C5, CCDC106, CD40, CDH3, CEP76, DCAF10, DECR2, DTNA, EAPP, EI24, ELAVL1, EZH2, FBXO9, FERRY3, FLJ42627, GREM2, HAVCR1, HSD17B11,
IGFBP1, JPT2, JUN, KIF5C, MNAT1, MTERF3, NOSIP, NPEPL1, NPHP4, NPM1, NRG1, PHKA1, PPFIBP2, PPIA, PTK2B, RBM15B, RFC2, RGS9, RPAIN, SMNDC1, SNCA, TCERG1, THAP11, TPI1, UBE2C,
UBQLN2, UNC93B1

Down-regulated or lower (29):
CADM4, DLK2, AICDA, ASGR2, EP300, COL18A1, B3GALT1, GNAS, APPBP2, SBSPON, PLEKHM1, HNRNPH2, CENPC, OXCT1, DNAJC1, ATP8B4, CREBL2, BCL7A, AP3S2, CUL3, CREBZF, BHLHE40, ACTR5, CCR3, CAPRIN2,
EML3, HSPH1, BIRC5, BAD

Set: CPC018 A375 6H-imd 0354-10.0
